# NU-7441

Organism: Homo sapiens
Source: Enrichr library LINCS L1000 Chem Pert Consensus Sigs
Set type: genes differentially expressed after treatment with a drug or compound
Resource: https://maayanlab.cloud/sigcom-lincs/#/Download

Up-regulated or higher (242):
ALDOC, CAAP1, SLC25A13, FUCA1, ZNF217, OAT, KDM5D, ADAM9, RP2, SERPINE2, IFITM1, FZD7, GSTM3, DMBT1, NAP1L3, RCOR1, AGTR1, RPA3, ADRB2, FDFT1, SLC12A2, PHTF2, CYP1B1, MGP, SLC14A1,
HNRNPH2, PFKL, ARMCX2, DNAJC6, FBXO11, LDLRAD4, SPTSSA, IL33, ASAH1, CADM1, WWOX, TSPAN13, DMAC2L, CTSO, DCPH1, SOX4, NEDD9, TGFBR3, ACSL3, PCCB, EBP, IMPDH2, GSTZ1, HMGB3, CCDC85B,
NPC2, PRAF2, CHGB, IDI1, DHCR7, DUSP6, HSD17B12, MSMO1, INSIG1, MCAM, SLC25A4, LAGE3, PAPSS1, ROGDI, GPX2, NDUFB1, IFI27, JAG1, DLK1, CHCHD7, FBXO21, TM7SF2, LGR4, IFI6, CDKN1B,
CHD4, DUSP4, PSMD10, SERINC5, SKP1, HSD17B7, EIF4G3, AMIGO2, BST2, SH3BGRL, OSBPL8, HNMT, TMEM50A, G6PD, ENPP2, SELENOP, TOX3, ABAT, STK39, PSIP1, ENPP4, ZNF226, REG3A, SIRT3, NDNF,
PCMTD2, WASHC4, AKR1C3, NEU1, STXBP1, UQCRQ, PGK1, ALDH4A1, STAU2, KCNK3, CDKN2A, CNOT4, UBR7, HBP1, CCND2, SERPINI1, IRF2, RPS6KA1, DCXR, LDOC1, CCNG1, SSR4, DDX3Y, VSNL1, CCNE2,
LEPR, ATP2A3, NSDHL, STAT3, TMX4, FASN, HOXA5, MAGED1, BNIP3L, IKZF1, ADD3, RBBP4, SOX9, PHACTR2, DHCR24, ERG28, CIRBP, PLS1, TUBA1A, PIK3C2A, SMAD7, DNAJC12, SSBP2, MAN2A1, VPS35,
NTS, PCNA, GCA, CHN2, TCAF1, CACNA2D2, GLCE, ALDH3A2, EDNRB, C2CD5, RECK, KLHDC2, OLFM4, SC5D, MARCKSL1, SREBF1, CEMIP2, TSNAX, ETNK1, AKR7A2, IFIT1, SQLE, PBXIP1, LBH, MMP10,
NAT1, UGCG, CSTB, QPCT, TLR4, RAB11FIP1, WDTC1, PTCH1, ORAI3, RAB40B, SORL1, HMGCS1, POLR2L, RHOB, ZCCHC14, MAGED2, BAZ2B, FUT8, SCML1, MOAP1, TST, CCNG2, TKTL1, L1TD1, SCD,
TNFSF10, TMEM47, COL21A1, CETN2, MPDZ, TIPARP, TRMT5, RHOBTB1, SCAND1, ASMTL, FDPS, TFF3, AKR7A3, RPS4Y1, KCNJ2, CLU, MAF, AAMDC, LSS, AK4, CFI, PCYOX1, GSPT2, ACKR3, TXNIP,
JARID2, SLC16A6, ACSL4, TSPAN3, DAG1, GSTA4, EIF1AY, HSD17B8, PEG10, RPS6KA5, ERLIN2, USP9Y, GNAS, NONO, HSD17B4, SMARCA1, SPP1

Down-regulated or lower (240):
ABLIM1, ADCY7, AHNAK, ALOX5AP, ANGPT1, ANPEP, ANXA1, APOL3, AQP3, AQP8, AREG, ASNS, ATF3, ATF4, AXL, BATF3, BCAT1, BCL2L1, BTG3, C1QA, C1QB, C1R, C1S, CA2, CAPG,
CAPN2, CBS, CCDC86, CD14, CD163, CD177, CD52, CD69, CDA, CDC42EP1, CDC42SE1, CDCP1, CEBPG, CHAC1, CHI3L1, CHORDC1, CLC, CLDN4, CLDN8, COBL, COL6A2, COL6A3, COTL1, CRABP1, CRTC3,
CRYAB, CSTA, CXCL2, CXCL8, CXCL9, CYB561, DDX21, DDX39A, DHRS3, DNAJB2, DUSP1, EEF1AKMT3, EIF3J, EIF5A, ELF5, EMP1, EMP3, EN1, EPB41L4B, EREG, ESRP1, FCER1A, FERMT2, FHL2, FKBP10,
FMOD, FOLR1, FOSB, FOSL1, FXYD5, FXYD6, G0S2, GABPB1, GADD45A, GAL, GAR1, GATA2, GBP1, GBP2, GFPT2, GLIPR1, GPRC5A, GRB7, HBD, HERPUD1, HLA-DQA1, HMGA1, HMGCS2, HMOX1, HNRNPH3,
HOMER3, HOXB6, HOXB7, HSPB8, HSPH1, ICAM2, IFRD1, IFRD2, IGFBP3, IKBKE, IL10RA, IL15RA, INAVA, ITGA5, ITGAM, ITGB2, ITM2A, JMJD6, KCNG1, KCNN4, KLF4, KRT18, KRT7, KRT81, LAD1,
LAMB3, LARP6, LCP1, LMO3, LONP1, LOX, LPL, LRRC59, LZTS3, MAFB, MAL, MALL, MAPK13, MFAP5, MGLL, MOCOS, MRPL9, MS4A12, MSLN, MT1M, MUC16, NDRG2, NGRN, NNMT, NUPR1,
ODC1, OLFML3, P3H2, PAN2, PCGF1, PCOLCE, PDLIM2, PER1, PFDN2, PFKP, PHGDH, PLAC8, PLAUR, PLK1, POSTN, PPARG, PPP1R15A, PRC1, PRSS8, PSAT1, PSMD2, PYCR1, RAB25, RAD23B, RAPGEF3,
RARRES1, RCAN1, RCN1, RELB, RFTN1, RGCC, RGS10, RGS2, RHOF, RNASE2, RND3, RPL10, RRS1, S100A6, S100A9, S100P, SCD5, SERP1, SERPINB2, SERPING1, SERPINH1, SIRPA, SLC1A3, SLC35F2, SLC38A1,
SLC3A2, SLC43A3, SLC5A6, SLC7A1, SLC7A11, SLC7A5, SLC7A7, SMAGP, SNRPA1, SORBS2, SORBS3, SPINT1, STEAP3, STMN4, TARP, TCP1, TFPI2, TGM2, TICAM1, TMBIM1, TMED3, TMEM158, TMEM45A, TMX2, TNFSF13,
TNNC1, TRIM14, TSC22D3, TSPAN4, TSPO, TSR1, TUBB6, TYROBP, VEGFA, VSIG4, VWF, WDR74, XPOT, ZDHHC6, ZFAND1
